# CAMKK2 knockdown 96h MCF7

Organism: Homo sapiens
Source: Enrichr library L1000 Kinase and GPCR Perturbations
Set type: genes differentially expressed after knockdown, knockout, mutation or overexpression of the named gene
Resource: https://clue.io/

Up-regulated or higher (300):
ABCD1, ABITRAM, ABO, ACACB, ACAT2, ADAM18, ADAM28, ADAP2, ADARB2, ADIPOQ, ADRA1D, AFF2, AGPAT4, AGTR1, AIFM1, AKAP13, ALDOC, ALG13, ALX3, AMBRA1, ANP32A-IT1, APOO, ARHGEF38, ASCL1, ASCL3,
ASH1L, ATXN7L1, AVPR1A, AVPR1B, B9D2, BCKDK, BICRAL, BMP6, BTN2A3P, BTNL3, CA5BP1, CANT1, CAPN10, CAPN11, CARD10, CASP8, CBX8, CCDC90B, CCNA1, CCZ1, CD3G, CD84, CDC42EP1, CEP162, CEP43,
CGREF1, CHD1L, CHRM3, CISD1, CLEC16A, CMA1, CNTN1, COPS3, COPS5, CPSF1, CTAG2, CTAGE11P, DCTN6, DIAPH2-AS1, DIPK2B, DNM2, DOCK6, DUX4L8, EIF2B5, EIF3M, EMX1, EPB41L4A-DT, FAT2, FBLN2, FCGR1A,
FEM1B, FNDC11, FOSL2, FOXD3, GALR2, GAS8-AS1, GATA1, GCNT3, GDF9, GFOD1, GLRB, GNAI1, GNAT1, GOLGA6A, GON4L, GOT1, GPATCH8, GPKOW, GPR135, GPR27, GPR85, GRK1, GSC2, GTPBP1, H2BC12,
H2BC12L, H2BC6, H4C7, HCG9, HES2, HEXA-AS1, HIPK2, HK2, HLA-DRB6, HOXA5, HOXA6, HR44, HRC, HS3ST3B1, HTATSF1, HTR1A, HTR4, IFNA2, IGLL1, INSIG1, IZUMO4, KCNH1, KCNJ10, KCNQ4, KHDRBS2,
KIR2DL3, KIR3DS1, KLHL35, KLRF1, KRAS, KRT17, KRT19P2, KRTAP2-4, KRTAP4-7, LAMA1, LENEP, LGI2, LINC03124, LIPE, LOC100093698, LOC100131532, LOC220077, LOC440792, LRCH1, LRIT1, MACF1, MAFK, MAGEB3, MAP4K5, MARK2,
MAU2, MCF2, MCHR1, MCOLN1, MEX3D, MGAT4B, MGAT5, MMP1, MPC2, MPIG6B, MRNIP, MRPL40, MRPL44, MRTFA, MTG1, MTSS2, MUC1, MUSK, MYF5, MYO5A, MYRF, NAA11, NAPG, NCOR1, NDOR1,
NEU3, NEURL1, NFKBIE, NIPBL, NIPSNAP3B, NOS1, NOTCH1, NOTCH3, NPRL3, NR2E3, NR3C1, NUP160, NXPH3, OGDHL, OR10J1, OR2F1, OTUB2, OXT, P2RX6, P4HB, PACSIN3, PADI2, PAK5, PAQR6, PCDHGA11,
PDE9A, PDGFB, PDXDC1, PI4K2A, PLA2R1, PLEKHA8P1, PLEKHG3, POM121L2, POU4F3, PPP1R16B, PPP2R5A, PPP6R2, PPY2P, PRDM5, PRDM9, PRKCG, PRKX, PRPS1L1, PRY, PSMB4, RAD21L1, RARG, RASA3, RASGRP2, RGS1,
RHBDL1, RNF146, RNF17, RPIA, RPL7, RPS6KA6, RPS6KB2, RTCA, S1PR5, SARDH, SCNN1D, SEMA7A, SEPTIN6, SERPINB13, SLC10A3, SLC18A3, SLC25A17, SLC25A30, SLC26A1, SLC38A12, SLC7A4, SLF2, SNX2, SOCS7, SOX1,
STAT5B, STN1, SUSD6, TAS2R13, TBR1, TDRD3, TDRKH, TECTA, TEX12, TEX13B, THAP3, THAP4, THEMIS2, TIAM2, TJP3, TMPRSS3, TNFRSF11A, TNFRSF14, TOGARAM1, TOMM22, TP53AIP1, TPPP, TRMT44, TRPC5, TSC22D3,
TSPAN15, TTI2, UAP1, USP2, VPREB1, VPS11, VPS26A, WDR44, WSCD2, XPNPEP3, ZBTB14, ZBTB24, ZBTB7B, ZC3H7B, ZMAT5, ZNF205-AS1, ZNF224, ZNF292, ZNF35, ZNF440, ZNF518A, ZNF780B, ZNRF4, ZXDC, ZZEF1

Down-regulated or lower (300):
ABHD14A, ACBD4, ACSL6, ADGRF1, ADH5, ADORA1, ADRA1A, ADRA2C, ADRM1, AFF1, AKR7A2, ALDOAP2, AMPD3, ANKRD34C, AP1S1, AP2S1, APEX1, APOC4, APOE, ARHGEF26, ASCC3, ASH2L, ASIC1, ASIC4, ASPSCR1,
ATAD3A, ATG9A, ATP2C1, BPI, BRF2, C4BPA, C8A, C8B, CACNA1G, CADM4, CAMSAP2, CARS1, CCAR2, CCL16, CCL24, CCT2, CCT7, CDH20, CDIPT, CDR2, CDX4, CELA3A, CEMIP2, CENPB, CENPO,
CEP85, CER1, CIC, CLEC3B, CLIP1, CLSTN2, CNN2, COL11A2, COL4A3, COMMD4, CPNE6, CPS1-IT1, CRTC1, CSH2, CSK, CTDSP1, CYP20A1, CYP2C9, DAZAP2, DDR1-DT, DLK2, DPY19L1P1, DRG1, DTX2P1-UPK3BP1-PMS2P11, E2F4,
ECH1, EEF1A1, EFS, EIF4G1, EIF5, ELAC1, ENTPD3, EOGT, EPHA3, ERC2-IT1, ESD, ESS2, ETV2, F10, FAM120A, FAM186A, FANCG, FBL, FBXO40, FGF2, FGF5, FHL3, FHOD1, FKRP, FNDC4,
FOXE3, FOXP3, FSHB, G3BP1, GABPA, GABRA4, GAPDH, GDF3, GINS1, GNL3LP1, GOLGA2P5, GP1BB, GP6, GPR45, GTF3C3, H2AC18, HERC3, HMGXB3, HOMER2, HOXA11, HOXB9, HPR, HSD17B11, HSPBP1, HYDIN,
IFNA10, IFNA14, IGHG1, IGSF9B, IKZF4, IL4, INPP5E, INTS15, ISCA1, ITIH4, KCNJ9, KCNQ1DN, KDELR2, KDM6B, KMT2D, KNG1, KRT35, L1CAM, LARP4B, LCMT2, LCN1, LHX5, LINC00260, LINC00574, LOC100130741,
LOC441601, LOC79999, LRP5L, LRRC41, LRRC75B, LRRTM2, MAGEB1, MAGEC2, MAGT1, MAP3K3, ME2, MED16, MICALL2, MMP16, MORC3, MOSPD2, MPHOSPH9, MPP3, MTA1, MYLK3, N4BP2L2-IT2, NCKIPSD, NDUFA3, NIN, NOC2L,
NOP14-AS1, NPAT, NPFFR1, NRXN1, NSUN7, NT5M, NUP85, OAZ2, OMD, OPN1SW, OR1A1, OSBP2, OXA1L, P2RX3, PAICS, PDIA4, PGK2, PGM5, PHF2, PHLPP1, PHOX2B, PIP5K1B, PNLIP, PNN, POLM,
PPIA, PRKACG, PRKCD, PRKCZ, PRO2012, PRSS1, PSMC4, PSMG2, PTPA, PVT1, R3HCC1, RAC1, RAD54B, RBPJ, REM1, RFX3, RND3, RNF41, RPGRIP1, RPL13, RPL13A, RPL23, RPL23AP32, RPL3, RPL32,
RPL4, RPL7A, RPLP0, RPS10, RPS18, RPS24, RPS29, RPS4X, RPS9, RTF2, S100A4, SART1, SEC31A, SENP2, SEPTIN8, SETD4, SETD5, SGCB, SHCBP1, SHMT2, SHPK, SIGMAR1, SIRPG, SLC11A2, SLC6A2,
SMARCAL1, SMR3A, SNRNP27, SNRNP40, SNU13, SORBS3, SPACA1, SPHK2, SPP1, SRD5A1, SRM, STK25, SUPT6H, SUSD5, SYNE2, TCERG1, TCP10L3, TERF1, TFF1, TMED1, TMEM109, TMEM204, TPI1, TRAF2, TRIM27,
TRIP4, TSC22D4, TSG101, TTBK2, TTTY14, TUBGCP5, TWF2, TYRO3, UBC, UBE2D1, USP29, USP49, UTY, VAMP5, VARS1, VEZT, WDR43, XRCC1, ZMYM2, ZMYM4, ZNF197, ZNF207, ZNF324, ZNF34, ZSWIM1
